# CPC005 PC3 6H-reserpine-10.0

Organism: Homo sapiens
Source: Enrichr library LINCS L1000 Chem Pert
Set type: genes differentially expressed after treatment with a drug or compound
Resource: https://clue.io/

Up-regulated or higher (40):
ABCC3 ADRA1A AMZ2 ATP6V0C ATP8B2 BRCA2 CAPZA2 CCKAR CDC14B CLINT1 EPS8L1 GPER1 HEBP1 ITSN1 LST1 MVB12B PKLR PLSCR2 PLSCR4 PLXDC1 PLXNA1 PLXNB1 PODXL POLR2J POP5
RFPL2 RFX1 RNASEH2A SLC22A1 SLC22A5 SLC29A1 SLC30A10 SLC38A6 SLC38A7 SOD2 SPINK2 SPPL2B SQLE SRC SRGN

Down-regulated or lower (42):
AFF1, AGXT, ARHGAP32, ARHGAP33, ATP2B1, B9D2, BABAM2, BBIP1, BLNK, BLOC1S1, CACNA1I, CAPRIN2, CCDC181, CLCNKB, CLEC7A, COPS7B, DDR2, DGAT1, EDEM1, EHMT1, EIF5A, FGA, FUBP1, GAR1, GUF1,
HBB, HESX1, HUNK, HUS1, ITCH, ITGB5, LILRB3, MAP1LC3B, METRN, MPZL1, MTCL1, PTPN21, RPP38, ST8SIA3, TDRD3, TMEM164, ZNF10
